MIS18BP1
Homo sapiens, CM4AI KOLF21J CRISPRi Gene Perturbation Atlas, Harmonizome

Up-regulated genes (293):
UGT3A1, TDRD1, NRXN1, SP1, KASH5, IQSEC1, ECEL1, COX6A2, EFCAB12, SEC14L4, DSC3, IRX3, CATSPERT, ZC3HAV1L, GIP, RAP2C, PRR22, JPH2, GPR34, PATL2, CEACAM19, TACC2, CIMIP5, NUDT7, CDH17,
ABCA6, CAPN8, SNAP91, TLR5, ACOT1, ACTC1, CMKLR2, RASGEF1C, UPK2, LRRTM1, SLC27A5, ANKRD31, SENP1, GREB1L, DNAH1, SLC43A3, PF4, VWA5B1, BOLL, MAMSTR, PRR14, PENK, C19orf38, RCHY1, ZNF540,
SLC25A41, H3-7, MXRA8, LINS1, RP1L1, DOC2B, KLK15, RCC1, FOSL1, CBLIF, MRO, CPLANE2, H4C6, CYP24A1, KCNN4, HS1BP3, TGM6, SMARCC1, NAALADL2, LAGE3, SAA1, HCK, RHOA, ETV2, ABCC2,
GRAMD1C, NPFFR1, ARRDC2, ZNF274, THRA, BGLAP, OTUD1, PSCA, ZNF470, GYS2, LMTK1, CEP295NL, STARD10, SAXO4, F2RL1, ELAPOR1, NPPC, RNF112, HPX, NPIPB15, POPDC1, ACTA2, C2CD4D, SMCO2, FBLN7,
NELL1, BTLA, CXCR5, NIPAL2, EBI3, CFAP45, ZNF600, ZNF57, HPS6, GRM2, PRDM1, KLK1, ST8SIA5, ZNF827, THEM4, AMDHD2, IL23A, PHEX, SLIT1, PRX, EIF3CL, H2BC10, DCDC2, AIFM3, TSPAN10,
C1QTNF1, CDRT15L2, GSTM3, PKHD1L1, GNGT2, COL7A1, KIFC2, NMBR, TAF12, SLC44A4, GSK3B, ANXA1, HIC2, GPER1, BHLHE40, SH2D6, NOL11, LYNX1, HGH1, BMP8A, ZNF391, MANEAL, DAND5, CDC6, ACE2,
HSD17B13, CBY3, LEMD1, DHCR24, FYB2, NKD2, HCN3, COL4A3, IGSF6, TMEM191C, CALHM6, PCDHA9, NCF2, CSRNP1, PCDHGB2, CDH20, FAM222A, FKBP1C, ISL1, ZNF277, CD37, PCDHGA6, OCA2, MTTP, TTC29,
ALX1, ASMT, ZNF774, AKAP5, FRS3, CXorf58, GRIP1, EFNA1, OSCAR, RBP5, IL4I1, OR1F1, NT5DC4, SLC5A3, NCDN, SHC2, SHROOM2, EYA2, MARK4, RPH3A, TFPI2, BGN, RBKS, KCNE3, CYP2A13,
CRYGS, GLB1L2, TLR2, TRIM68, SLC5A11, OR6A2, CC2D2B, ALPK1, GPR171, GYPE, CA1, CYP4X1, MTCP1, NPR2, ZNF529, LEAP2, IRAK2, MROH6, TFPT, CMYA5, PDCD10, TMEM179, MINAR2, CHD1L, BBOF1,
RFX4, PNLIPRP3, MTBP, ACSM3, GLIS1, WDR24, FBXO6, TECTB, RAB3A, GLB1L3, CIART, ABITRAM, CLDN20, TMEM236, PCDHA12, IGFL3, C6orf52, PIH1D2, NPAS2, XKR3, LCP2, KLHL34, MAT1A, PLK3, SLC12A7,
TECTA, TMED6, OTX1, RHBDL1, CNTN3, KCNJ3, NPIPB7, OVGP1, PRSS36, ZNF233, SNX5, PNMA6A, ZNF324, KCNB1, FIBIN, UNC5A, EID2B, IGFBP3, IFI35, DNAI7, CLUL1, TMEM163, CCDC74B, OR2A42, NDST2,
PPP1R42, H3C14, TCF24, CPED1, C1orf87, CPT1B, CAMSAP1, NUP42, ENTPD3, F3, ACTR1A, CPHXL2, DLX5, SCUBE1, DARS1, GLRA3, MAGEH1, MYCBPAP
